Gene set: LJP008 PC3 24H-(+)-JQ1-0.37
Species: Homo sapiens
Database: Enrichr library LINCS L1000 Chem Pert
Set type: genes differentially expressed after treatment with a drug or compound
Resource: https://clue.io/

Up-regulated or higher (117):
KCNK3, LRPAP1, VCL, NR4A1, H2AC6, TUBA1A, ABCA3, CCN2, CIRBP, DNAJC6, MX1, CLIC3, INSM1, DMBT1, CYBA, H2BC12L, CCDC85B, CCN1, UCP2, MMP10, RPS4Y1, CES1, NELL2, DUSP6, RCOR1,
ZFP36, OAT, TOX3, CDKN1A, NDNF, ASMTL, TMSB15A, DACH1, RUBCN, CD52, EZR, CRISPLD2, MAPRE2, CDH11, PALLD, IFI27, MMP1, LAMP3, LGALS4, SFTPD, CACNA2D2, H2BC12, LIMCH1, GADD45B, TBX3,
H1-2, SPATA2L, CHGB, RGS2, CD24, MMP3, FAM50A, NEU1, CXCL13, MME, JAK1, FOSB, TAF10, LPCAT1, CEP15, PHLDA2, RAB31, STXBP1, SIK1, SQSTM1, CALM1, PCDH17, H2BC4, TPST2, SMYD3,
ATF3, SLC25A6, TPD52, RARRES2, PRKAR2B, SPINK2, GALC, H2BC9, OLFM1, ZBTB18, RARRES1, H2BC5, GNAI1, COL4A3, IFI6, MAN1A1, BPGM, TUFT1, NR4A2, WASHC4, DUSP10, QPCT, DDAH1, STUB1, RHOB,
GPRC5A, CITED2, PAPSS1, TXNRD1, CAV2, H2BC21, SERPINB1, MACF1, NPTX2, PEG10, VNN1, TUBB2A, EFEMP1, ODC1, EPB41L3, NEFH, OLFM4

Down-regulated or lower (67):
SPRY2, AKR1C2, COL4A1, BCHE, MYOF, CCR7, AMIGO2, KANK1, VGLL4, MGST2, KEAP1, CYP1B1, ADGRG1, GINS1, LGALS3BP, RPS11, SUV39H1, SHCBP1, PLK1, PARP2, COPS7A, COL4A2, MMP14, IFRD2, CST3,
ZHX2, HSPB1, CA12, CD58, TIMM9, DLGAP5, TRIM14, COMT, NIBAN1, SORBS3, NMI, SLC1A3, IL1B, HMMR, RDX, AKR1C3, TGFBI, TNPO1, MLLT11, TOP2A, CXCL12, APOBEC3B, PCLAF, HMGA2, KIF14,
PRKCD, DNAJA3, POLE2, ITGB4, MAPKAPK3, C3, S100A4, HMGCS2, ANP32E, FCER1A, RPL38, PYCR1, NRP1, ARL6IP5, PDGFC, VCAM1, CXCL14
